Organism: Homo sapiens
Source: Enrichr library RummaGEO DrugPerturbations 2025 (part 2 of 2)
Set type: genes differentially expressed after treatment with a drug or compound
Resource: https://rummageo.com/

Down-regulated or lower, continued:
TICRR, RRM1, TMEM192, GRPEL1, RMC1, SERHL2, ID1, VPS4B, PSMD11, CTSL, HM13, PTTG1IP, XRCC3, RRP7A, ABHD2, MNS1, NDUFB3, NEURL1, MTREX, SHISA3, POLR3B, CREB3L4, MOCOS, KBTBD8, CDC5L,
TRMT6, SASS6, ACADS, FDX2, CPNE4, ERC2, FERRY3, HMGN2, PRXL2B, FOXD4L3, CALM1, IPO9, AKTIP, RHOBTB2, RIPK1, ZDHHC12, TRPM2, CSTF2, ABHD17A, FA2H, UXT, MKKS, CKLF, PHF5A, TLE3,
GLE1, CIAO2A, ARHGEF16, MAPRE2, ZNF644, LMBRD2, LYAR, PPP1R37, VDAC3, DDIT4L, AP1G1, SELENBP1, GNG2, MCAT, RECQL, OAS3, ICMT, SYT5, TMEM70, UCP2, TXNDC17, CALU, CYB561D2, SLC52A2, CEP135,
HDAC2, CMTM1, MFSD1, THSD4, HMCES, GPR180, CENPM, CNRIP1, BOLA2-SMG1P6, SCGN, WDR7, DNMT1, GPRIN1, PET117, FOXD4, BRCC3, ZNF689, RPP40, RPF2, ARHGAP26, KCNK13, NRM, PPWD1, CENPL, LUC7L2,
SGO2, SMC4, MGME1, THEM6, LMF2, MANF, E2F2, MED6, MT1F, CFAP119, STX18, ITGAV, DCLRE1C, CYBB, RBX1, DLX1, AZIN1, UNG, NSRP1, EME1, DHRS13, MROH6, NCAPH2, SLC2A6, CHAC2,
KIF14, ARRB1, RAP1GAP, CDC25A, INO80C, GLRX5, ANP32E, SNAP29, KTN1, SEC62, DNAJC9, PLAT, KIF15, ORC6, DNER, ERLEC1, WDR76, ALPK3, DUSP3, MON1B, HAUS1, SH3BP4, YIPF1, DYNLT2B, TPBGL,
LRRC59, PTPN18, GALR2, SYNM, ASPHD1, SLC22A3, CENPO, ID4, MCM4, CHST3, IL1R1, CDCA5, STX8, PBK, OGDH, H2AX, GMEB1, TESK1, LIMCH1, SLC5A8, PSMG1, TMEM242, CEP55, ANKRD52, FYRD1,
ATP6V1E1, LIN54, TPM1, PPIF, CDC42EP4, ENSA, MLEC, BANK1, COA8, TLCD3B, MPHOSPH9, COMMD4, SCMH1, CEP128, SSX2, CEP15, MYBL1, PVR, ALG9, SIGMAR1, IP6K3, CHEK2, CCDC138, HEXIM1, ATE1,
SERINC2, EMC8, SNX12, NT5C3B, SLC26A1, CDK5RAP2, CYP7B1, SNRPD3, BCL2, USP43, PGP, CDKN2C, TMPO, SLF2, COLEC12, COA3, ADAMTSL4, PRIM1, ARHGAP23, ECHDC1, IQCE, NOLC1, CSRP1, BCLAF1, RFC2,
KNL1, PPP2R1B, UACA, SLC7A8, KLK15, EPHB6, EED, RECQL4, SRSF3, NALF2, OIP5, KRT81, TUBB4B, GK, DNAJB1, CREBL2, FANCD2, HSD11B2, ENTPD4, TPM3, FGFR3, SUV39H1, AK1, VPS36, GTF3C6,
PLP1, TRA2B, MCUR1, OBI1, CENPF, ECI2, NUF2, PXMP2, TUNAR, SCO2, ACER3, KNTC1, NLRP2B, CCAR2, DCAF6, GGCT, MAGEA1, MRPL20, ZFAND2A, TBC1D31, EMC7, PPFIA1, RNASEH1, RFC4, DLST,
NCAPH, SLC25A44, NETO2, SMPD3, CD320, ASAH1, SGPL1, IRX6, BUB1, PHLPP2, ANAPC11, ANXA1, PEA15, GUCD1, HAUS2, PIGW, SRSF7, CHAF1B, NAB2, TIMM10B, CBX5, BIRC5, ABLIM3, ATP6V0E2, GNA11,
JPH3, POLK, BCL2L2, INPP5A, CEND1, SMC3, BLOC1S1, MRPS14, C9orf152, GATD1, DUS4L-BCAP29, TMEM179, ALDH6A1, NUP50, CLU, PARVA, AFF3, MCM10, PHLDA2, LRRC15, LMTK1, ZNF620, SPATS2L, XPOT, RTKN2,
C16orf95, NDUFC2, RHOU, MANEAL, TAF13, IQGAP3, TRIP13, ZDHHC23, LAMC1, USP37, NDC80, CHRD, CHSY1, PFN1, SLC35B1, FOXM1, STXBP5L, LRR1, MPZL1, ERVK3-1, DOCK8, ZBTB1, XRCC5, BICDL1, VANGL1,
GADD45G, FAF1, FANCC, DHDDS, EIF3J, LRRC14, RCE1, NEIL3, IER3, DLGAP5, C1QL4, SAP30, NUP43, RPL36AL, KLK1, PSMD6, MPDU1, DLAT, EIF4E3, MRPL34, CDC123, APLP1, NAA15, ATP12A, DTL,
CINP, EXOSC9, NDUFAF5, BLVRA, EIF4G3, CTDSP1, SVIP, FBXO21, PPIL1, ALG12, BRCA1, RAB27A, MOGAT2, TGFB3, PTGES, DDX59, PRTFDC1, NUP85, ASH2L, CADPS2, RND1, GCLC, LIPE, SEZ6, HTR3A,
RAB33B, DNAJC2, RAB9B, IQCC, TACC3, HSPB8, SLC6A17, ST3GAL1, MAPRE1, ATAD2, GPATCH11, RFC3, TMEM9B, LRRFIP1, IVNS1ABP, LRRCC1, IZUMO4, OXNAD1, USP1, SLCO2A1, SPRY4, JTB, GOLIM4, TMEM109, RADX,
SSNA1, SH3D19, ARMC8, INTS6, ZFP36L2, CSNK1A1, CDK2, CEP112, HGD, FCF1, ATL3, CEP85, TBXAS1, CBX1, MT1E, CYB5R3, MDGA2, IL17RA, FZD1, PLCB4, RDM1, TCIRG1, CENPQ, NAGK, TDRD9,
RNF168, ADAMTS9, PPFIA3, TMEM214, MYO19, KANK2, SLC20A1, RORC, LSM2, MRPS7, LTV1, ZDHHC6, PHAX, ZNF114, VPS45, YWHAH, AMZ1, PCLAF, TTLL7, PDCD5, KLKB1, BDP1, ABHD16A, FEV, MCM6,
TIMELESS, ENTPD2, SUSD2, MAP3K5, MAP3K6, GEMIN2, SPOUT1, IGFBP3, UBE2L3, TIMM10, CHEK1, TMEM18, RPP25, TPX2, CHCHD4, SLC25A28, LIPT2, STOML1, DISP2, PIMREG, TTLL10, PHTF1, DNTTIP2, DCUN1D4, HNRNPR,
OPA3, ALDH4A1, KIF12, KIF22, PRMT6, FUCA2, LRIG1, MANSC1, CASP7, LIN52, FAIM, CENPN, SYNE3, CSGALNACT1, KCNJ11, PLK1, STMN1, ATP6V0B, DYNLL1, PKMYT1, KCNC4, MSTO1, DCXR, CBR3, EARS2,
LSM4, NTNG2, SPAG1, WWC1, SLC10A3, COX18, FGFR1, PSMA3, RAD51, CEBPG, TEDC2, PARP4, EMP2, CEP78, LLGL2, NBPF1, REXO5, INHBA, NUP98, SNRPD2, SIVA1, FBLN7, SRSF6, ALG2, CDCA2,
DEFB132, GPT, HSPB6, SYBU, FAM177A1, ZNF367, SLCO3A1, METTL2A, TK1, TSPOAP1, COPRS, METTL21A, KIN, GCLM, SCARA5, OSBPL11, SMIM7, CCDC137, ERGIC1, CLSPN, ANAPC7, TCEAL6, GINS4, THRAP3, IFT81,
C8orf76, RNF121, DHX15, LRP11, PNPT1, CHRNA5, ITGB5, SWI5, ADIPOR1, ERI2, GBP2, UBTF, CYBC1, GABBR2, MCM5, GPC1, DSN1, MRPL41, IAH1, R3HCC1L, CACNA1G, ECHS1, WDR53, TOPBP1, GPR137C,
IDNK, UAP1L1, FLVCR2, MTERF4, H2AZ2, NAMPT, RUSC1, GSTA3, MESD, BRI3BP, MRPS11, ATMIN, DBI, DDX20, MPHOSPH8, TSEN54, ACBD5, SLFN11, LIN7B, RGS3, GSTA4, PRIMPOL, PARN, PSMC1, CENPS-CORT,
ARL2BP, EIF3B, PDHB, ANAPC2, SRPRB, MT1G, FANCM, SKA2, QNG1, ZNF503, SAE1, FAM13B, DCTPP1, NLRP1, MPC2, TM2D2, MAGEL2, PPT1, SPIDR, CCNE2, AJM1, RELL2, ABCD3, STARD3NL, HOXA10,
KRT7, PIP4P1, TCN2, GMPPB, MDK, OAT, C6orf89, NAP1L2, GPAT2, PIGX, C5orf34, CHFR, PNPLA7, CEACAM6, SYP, PFKFB2, NME3, PSMA5, FGFBP3, HAUS8, ACSL1, CDCA7, SNRNP25, BEX2, SMPD1,
TNPO3, TLN2, TOX4, WWOX, IL1R2, NUSAP1, PIP4K2C, HSPA9, MAFB, PHYHIPL, MCCC2, SLC39A9, IMMT, GALNT15, MAST2, ANKEF1, ANKLE2, FAF2, LY6G6C, ALDH3A2, RTBDN, MRM2, CTCF, COQ10B, UAP1,
TUBG1, TBX3, AGFG2, KREMEN2, MAF, METTL4, GOLGA4, SKA1, HOPX, HNRNPDL, NFATC2IP, ASF1B, CAP1, ADAMTS3, CALR, CARHSP1, ISOC2, MAD2L1BP, NAT8, CHPF, PA2G4, WDR62, FTO, CPSF3, CPSF2,
SOAT2, MELK, ALPL, HCFC2, PRRG4, EMC3, RABEP1, CABLES2, SERPINB8, CNOT10, CYP26B1, KLF15, TYMS, CREB3L1, SLC44A4, SBDS, SATB2, GINM1, SH3BGRL3, GUCY1A1, E2F8, HSPA5, NCAPD3, E2F3, CDC45,
MAN2B2, TPMT, ERI1, M6PR, STARD7, TONSL, DIS3L, DPM3, RER1, HMGB2, DDA1, CHRNA2, DNAAF11, UCHL3, SLC35F1, NPR2, BCOR, FOXRED2, PLPBP, GINS2, SMC1B, SREK1, E2F1, POU6F1, CAMK2B,
ITPRID2, MRPS16, TMTC1, TTC4, PPY, CPPED1, HSPH1, SPOCK2, KLK2, UBXN8, MGP, ESPL1, TSPYL4, MIS18A, DNASE2, RPAP3, BDH1, GOLGA1, TFCP2L1, KLHL4, CEBPZ, MEA1, SEPHS2, LDLR, ETF1,
ATRIP, LRRC57, EVA1C, NOL7, DNAJA4, MRPL57, HIPK2, C21orf58, TMEM54, LRRC45, NAA60, CD59, EDRF1, NID2, UCK1, SGO1, DHX57, ATP6V0D1, SEH1L, ING3, PIGS, GHR, CDC16, FOXRED1, FOXD4L5,
CHCHD3, MIS12, ATP6AP1, TIPIN, CRABP1, CHAF1A, CWC22, PIGM, FAM81A, ARPIN-AP3S2, PRPS2, MIOS, CHRNE, DNASE1, METRN, GDE1, MRPL52, PCSK7, BHLHA15, DHCR24, ZBTB16, CDCA4, ZFX, GPSM2, FZD5,
TUBA1B, PRC1, KCNMA1, UBAC1, PNPLA8, PMEPA1, FADS2, H1-0, MYH15, IDE, DIAPH3, CYB561, FASTK, SLIT2, CTPS1, SRSF2, DOK6, GNL2, ETS2, HASPIN, NOL12, COQ3, ENOPH1, MPC1, POLA2,
DDX5, LONP2, HOXC13, ZNG1B, CBR1, PHLDB2, RTN1, PRSS23, SLC25A14, ANXA5, SMARCA1, POLD3, NSD2, TBPL1, TMEM237, HSPA2, POLE, SCIN, FKBP15, LLPH, GFM1, USP21, PLEKHG2, ZNF180, GPAT4,
ANKRD55, TUBGCP3, CCDC43, PSRC1, GPN3, MTMR12, ESCO2, AP2S1, TFR2, CORO1A, SPC24, PTK2B, DNAJC1, TCP1, TSPAN15, STEAP4, FDX1, ZNF35, TUBGCP5, PLEKHJ1, RASD1, WNK4, MICAL2, RAD51D, AFG2A,
VAV2, MCM7, KLHL2, DERL3, SMC6, BCL3, THAP10, KIF11, MYO9B, XAGE5, FUT4, CLN6, DKK1, RNASEH2A, TMA7, DNAJC3, NOP58, EOLA1, COL9A3, SPC25, CCNA2, NECAP1, ADCK2, VTI1A, SNX19,
VSIG10L, BTN2A1, MSH6, PHGR1, UBC, PMF1-BGLAP, PITHD1, COA1, LAMC2, SPIN4, SMPDL3A, KBTBD11, PARP2, XKR7, CKAP2L, SH3GL2, ANKRD28, STRIP2, C19orf81, SNAPIN, ELOC, DAZAP2, GRHL2, SOX8, ATOH8,
BTBD6, CLMN, MAPK4, FIRRM, DTYMK, TMX4, ABCG1, MXD3, ZNF239, ABHD3, ATG3, NASP, ARFGAP3, CRAT, LIPG, KANSL2, SHMT1, MTMR9, RBL1, TMSB15B, RPN1, HOXA7, NUP107, PSMC3IP, TIMM23,
LRTOMT, ARPC5, PRPF4, DIO2, ABT1, BUB1B, CD52, NOL10, MBOAT2, IVD, MAPK13, H2AZ1, ARMCX5, POLA1, KCMF1, ZNF48, KIFC1, WDFY2, DPY19L1, VIPR1, AMPH, KRT86, TRIM36, SLC25A19, DUSP4,
SRP54, NPTX1, MT1H, SLC61A1, MYBL2, GOLPH3, BASP1, DNA2, GNMT, PHETA2, GINS1, KIF24, MMS22L, CDCA8, MRPL46, SMC5, ULK3, SLC37A1, SAP30BP, ATP6V1B2, ATG16L1, TRMU, NGRN, SLC1A4, IDH3A,
SPTB, DDX3X, GALNT18, CSPG5, CCND3, EPHX4, SLC2A4RG, LOC102724428, FAM20B, CRADD, MTRR, ARHGAP11A, ARHGEF39, HIRIP3, BUB1B-PAK6, MTBP, FICD, CENPE, RRP36, SPCS2, GPS2, GABRB3, LSR, KIF18B, CTNNAL1,
DDX46, MRTO4, CALCA, HMOX1, MFSD11, FAIM2, RND3, NT5C, DEPDC1B, SLC66A1, DUT, APOBR, RMI1, NOP16, HSP90AA1, EIF5, LPL, EID1, NAP1L4, SMOC1, HJURP, PDGFRA, ARIH2, VTA1, RBBP7,
VAMP8, C12orf56, GMNN, RAD51C, LRRC20, DHODH, PDZD2, ANXA7, ITGB1BP1, DNAJC21, MDFIC, RBM17, DHFR, FAM174B, CYREN, TOE1, DHRS2, VEZT, SPDL1, ADAMTS15, MBD4, JPT1, EXOC7, SLC25A22, CPT2,
NPDC1, MAGOHB, VMP1, SOX15, ITGAE, GTSE1, EXO1, EXOSC3, CALB2, MASTL, SPATA33, SLCO4A1, METTL17, SLF1, DIAPH1, YIF1B, TLCD3A, NAAA, AZGP1, MED11, PRKAR1A, ADSS2, TFAM, NEMP1, ANLN,
ACP3, WBP11, APOBEC3B, HOMER2, TRIR, BORA, SCARA3, WDR44, ZWILCH, FABP5, CTSH, NFATC2, HAT1, ASTL, NDUFS1, ARMCX4, RABL3, LYRM2, MYO1E, VAPB, CLIC1, MAPK6, FEN1, SH3PXD2A, RUMY1,
ARPC5L, DMKN, MT2A, CNTNAP2, IQGAP1, TFDP1, CSTF2T, DUSP12, MYL6, BCAM, CNIH2, ORMDL2, KPNB1, MRPL35, ELP5, FAM120AOS, MST1R, POLR1A, PSMG3, WBP4, IRS2, DNAJC8, HAGH, ARTN, HNRNPAB,
MOCS2, REEP3, RNASEH2C, PCNT, BOLA3, MLH1, MPV17L2, SLC31A2, PAX5, CBX7, MSH2, RAD9B, NUP155, TMSB10, ARHGEF37, SSX2B, LKAAEAR1, SLC43A3, SLC39A1, HYAL3, NAA20, IFT25, PCYT2, ERLIN1, PIGK,
FOXD4L1, MTFP1, SAMD11, SMG9, POLE3, GLYR1, NAA38, GHITM, DHTKD1, NCAPG2, POLR3K, PARP1, EZH2, NNT, RIMS2, ATP6V0A2, NTRK2, COL9A2, PPIG, DENND6A, HAUS5, DNAJB11, KNSTRN, GATA2, ZNF726,
TBCE, AK7, ZNF410, SRSF1, DDX39A, ARPC4-TTLL3, NUP205, RIBC2, SLC39A8, SIPA1, TBCB, PPP1R7, RANBP1, DUSP2, N4BP3, ACTR3C, SMC1A, CD163L1, PTPN3, MTARC2, NDUFV2, UBE2T, AOX1, PKIB, HES5,
ERCC6L, ALG5, PDHX, ATF6, PAXX, RAB3B, DIDO1, ID3, CDYL2, AAK1, B3GLCT, LDHD, LMNB2, SNTA1, ETV4, KIFBP, CPLX2, MCM3, TUBB, KCNH6, PINK1, NUP153, ZNF648, VRK1, GULP1,
WDHD1, SENP1, AURKA, IFT57, POGLUT1, IFT22, CLIP1, TOR1AIP1, HPX, GLB1L2, NAGA, CEP72, PABIR2, WIPF3, SENP3, SDF2L1, ZNG1A, SUMO2, SPOCK1, AMER3, PARD6A, TTF2, NEDD1, WTAP, SMIM10L1,
RBM8A, CSAG3, POMT2, MUSK, BRIP1, TCF19, NQO1, MCRIP2, TLCD1, GABPB2, DBF4, RASSF1, KIF23, RGS22, CMAS, PLPP3, RPL39L, CALCB, MARVELD3, SLBP, EIF4G2, ADGRB2, TMCO1, ADIRF, MRPL49,
MAGEA6, LRRC10B, ZMYND19, CANT1, ZG16B, HIBADH, CHMP4B, RRAD, RRM2, STIM2, MRPL17, CCP110, CACNA1H, TRAPPC1, PARM1, BCAP29, B4GALNT1, ELAPOR1, DSC3, B3GALNT1, NCAM2, OSGEP, CENPX, GOT2, MDC1,
CBFB, CDCA3, SLC25A15, SKA3, SEC11A, GPAA1, TMEM141, CRIP2, YKT6, GRIN3A, GSR, ACKR4, SERPINH1, SELENOM, TADA2B, MUC13, NDOR1, VPS25, SEPHS1, TRMT9B, C2CD3, HNRNPA2B1, FBXO5, TPPP3, SLC2A10,
P2RX6, UHRF1, HSPA14, JOSD1, NQO2, STX1A, MYO5C, TEDC1, CASP3, PRADC1, CFAP221, ST20-MTHFS, XBP1, SHISA9, UBE2A, DONSON, MAP3K20, DNAJC6, PET100, ZFP91, ATP2A3, NHERF2, AUNIP, DEK, ABCG2,
PSMD7, PLAAT3, CFC1, TMEM45B, HBA1, RACGAP1, TRIM37, ITPR3, EFCAB11, PCSK2, ATP5MF, ARL4A, GINS3, POTEF, DIABLO, TRIM35, CDKN2AIP, BUD13, CACYBP, FANCI, CEP63, COQ7, NDUFS2, ALG6, NVL,
METAP1, NABP2, ALG8, INIP, DYNLL2, SFI1, RAB35, NUDT15, ADAT1, CDKN3, VPS37C, TSPAN13, INTS7, DNAJA1, ABHD11, KRT80, NUP58, SLC25A11, DCLRE1A, KLHDC4, KRT19, DYNC2I2, CTR9, CDC6, GPATCH4,
MFSD2A, IMPA2, IL17REL, HID1, DHRS7B, PCSK1, CYB5B, EDA, POLD1, NDUFA6, TIMM21, ZMPSTE24, MMUT, F3, MRPS35, SFMBT1, HACD2, ZWINT, SLC71A2, KLK4, KMT5A, DRC9, TGFBRAP1, IQSEC2, PTS,
GNB5, CRYBA2, COPS5, ZNF684, TRAPPC10, VMA12, POLE2, CENPI, POLR2L, STIL, GABPB1, FAM222A, MLPH, FXYD3, NPTX2, KCNK3, NIF3L1, LMNB1, UQCC2, ZNG1C, TPRG1L, SNRNP40, HTATSF1, EMC10, RMND5B,
FBXO7, HELLS, CHRNB2, BUB3, CCKBR, POLR3C, SSX2IP, TELO2, EPHB3, ACADL, PBX3, VARS2, ZCCHC17, NSMCE3, TRIT1, IL17RB, CD9, GPRC5A, BAG1, SLFN13, DSCC1, RHEB, CAPNS1, TIMCC, TEX264,
SFR1, RAB23, FECH, TOP3A, RFWD3, IMMP1L, SNRPG, SUPT16H, ZGRF1, GPER1, POGLUT3, SEC23B, PGBD5, SLC39A3, POLR1B, UPF3A, ZNF768, NPTXR, SAXO6, MKI67, TRIM3, PIR, ACAD8, HLCS, CMPK2,
BARD1, PSMC2, TOLLIP, CDKN2D, ERVMER34-1, NEK11, NCAPG, PAQR4, AKR7A3, CRELD2, MEPCE, TCF7, BRME1, HMBS, NES, TSPAN1, MND1, MPHOSPH6

Gene set: GSE239688 4 V 1 CANAGLIFLOZIN HUMAN
Study: GSE239688
